Experiment: HOXA9 OE HUMAN GSE43741 CREEDSID GENE 2856 DOWN
Species: Homo sapiens
Database: ChEA3 benchmark signatures
Content: genes that go down after a single transcription factor is knocked out, knocked down or overexpressed (GEO study)

Genes (257):
ABCG2, ABHD3, ACSL1, ACTR3C, ADAMTS12, ADORA2B, AFAP1-AS1, AK5, ALDH1B1, AMPH, ANKRD1, ANKRD7, ANOS1, AP1S3, ARHGEF26, ARSB, ASF1A, ASS1, ATF7IP2, ATP11A, ATP1A3, ATP6V0A4, AURKB, BMP2K, BMP4,
BMPER, BRI3BP, C5, CABLES1, CAD, CCBE1, CCL2, CCND2, CDC20, CDC25A, CDC42EP1, CDC6, CDCA3, CDCA7, CDCA8, CDH4, CDK5, CDK8, CHAF1B, CHAMP1, CHCHD10, CLCN4, CLDN1, CMBL, CNTLN,
COA7, COBLL1, COL8A1, CSRP1, CYP1A1, CYP1B1, CYRIA, DBF4B, DEPDC7, DIS3L, DONSON, DSCC1, DYSF, E2F8, EFEMP1, EIF3J, EIF5A2, ELOVL4, ELOVL7, ENPP2, ESCO2, F2RL2, FAM86B1, FAR2, FBP1,
FIGN, FLNC, FLVCR1, FOXRED2, FZD3, G6PD, GALNT14, GBA1LP, GCH1, GCLM, GMPR, GRAMD1B, HCFC1, HIPK2, HPS3, HSPB8, ID3, IFI30, IKZF5, IL24, IL7R, ILDR2, ILF3-DT, JPH1, KCNIP3,
KCNJ8, KCNQ3, KCTD14, KIF18B, KLRA1P, KTI12, LEF1, LGR5, LHFPL6, LIAS, LPCAT3, LSR, LY6E, LYN, MAP7D3, MARCHF1, MARCHF3, MARCHF4, MARS2, MBTPS2, MCM8, MCTP2, ME1, MGST1, MIR222,
MIRLET7G, MMP1, MMP16, MMP3, MOCS3, MSX2, MTMR7, MYCT1, MYH10, NAF1, NCK2, NEXN, NFIC, NKIRAS2, NOL9, NQO1, NR2E1, NR3C2, NRK, NUDT7, OCLN, OVCH2, P2RX5, P3H2, PAK2,
PAPSS2, PDE12, PEAK1, PGAP2, PGBD3, PHACTR1, PHACTR4, PIGW, PINX1, PLAC8, PLCB4, PLK2, PLPP3, POM121C, PORCN, PPARA, PPID, PPP1R13B, PRICKLE1, PROSER1, PSAT1, PSMD5, PTCH1, PXK, RAB39B,
RAD51C, RAPH1, RASSF5, RBM24, RBM7, RFPL4A, RHOBTB3, ROR1, RPRD2, RUMY1, RUMY4, SALL1, SCML2, SCN5A, SECTM1, SERINC2, SERPINB2, SERTAD4, SGO1, SHCBP1, SHISA2, SIMC1, SKA1, SKP2, SLAMF7,
SLC10A5, SLC16A10, SLC22A4, SLC31A1, SLC35D4, SLC7A11, SLC7A2, SLC7A5, SLCO4A1, SMIM12, SMPD4, SNAP29, SNORA27, SNORD116-19, SNORD1A, SNORD20, SNORD22, SNORD42B, SNORD52, SNTB1, SNX2, SP140, SRCAP, SSX1, STRBP,
TBL1X, TC2N, TFAP2A, TFAP2A-AS1, TFAP2C, TFRC, TGFB2, TGFBRAP1, TICRR, TIMM22, TIPIN, TLCD4, TNFRSF21, TNRC6C, TPCN1, TRIM16L, TRIM59, TRIP13, TROAP, TSPAN2, TSPAN33, UBLCP1, UCA1, VIPR1, VSNL1,
XRCC2, XYLB, ZNF114, ZNF275, ZNF429, ZNF597, ZNF695
